Set: Sodium Salicylate_HOP62
Species: Homo sapiens
Database: Harmonizome dataset Tahoe Therapeutics Tahoe 100M Perturbation Atlas
Description: Sodium Salicylate perturbation in HOP62 cell line (Tahoe Therapeutics)
Set type: drug perturbation
Association: gene-drug perturbation associations by differential expression of gene following drug perturbation
Measurement: gene expression by RNA-seq

Increased expression (100):
SERPINE1 PLEC HSP90B1 COL6A1 HSP90AB1 MYH9 FLNA FOSB CXCL8 HSPA5 FTH1 COL6A2 HILPDA HSPA8 VCL ELL2 SPAG9 MSN UBR5 INTS6 PABPC1 VEGFA RRM2 ZSWIM6 P4HB
SLC2A3 RPS4X USP3 MAP4K4 TGFB1 QKI KPNA4 CTNNA1 FAM13A KHDRBS3 RCOR1 EEF2 ACTN1 HELZ ARIH1 RABGEF1 APLP2 RBPJ RYBP FN1 NAMPT YBX1 IRS2 IER3 PDLIM5
NUP58 HNRNPA2B1 SPRED2 COPA DIAPH1 PDIA6 GLS2 ADM SPTBN1 GNPDA1 HNRNPU TSC22D2 FXR1 FERMT2 NFKB1 FNDC3B SLC2A1 CAPRIN2 ZNF292 DHX15 PSMD14 UBA6 TPM3 BHLHE40 RNF145
KMT2E CUL3 PPP1R15A MYO1B ATP13A3 TRA2A HUWE1 MAP1B DYRK1A SEPTIN9 HIVEP2 HOMER1 SYNE2 SPTAN1 NPTN CLIC4 UGCG ZMIZ1 SFPQ CORO1C KTN1 WDR45B FHIP1A HNRNPA1 TFRC

Decreased expression (100):
- VIM (vimentin)
- GAPDH (glyceraldehyde-3-phosphate dehydrogenase)
- HMGA2 (high mobility group AT-hook 2)
- MT2A (metallothionein 2A)
- NDRG1 (N-myc downstream regulated 1)
- TMSB10 (thymosin beta 10)
- CDCP1 (CUB domain containing protein 1)
- KCNMA1 (potassium calcium-activated channel subfamily M alpha 1)
- CDH13 (cadherin 13)
- ASPH (aspartate beta-hydroxylase)
- RAI14 (retinoic acid induced 14)
- COL5A1 (collagen type V alpha 1 chain)
- CD44 (CD44 molecule (IN blood group))
- TRIO (trio Rho guanine nucleotide exchange factor)
- ENO1 (enolase 1)
- TENM2 (teneurin transmembrane protein 2)
- SIPA1L3 (signal induced proliferation associated 1 like 3)
- IGF2 (insulin like growth factor 2)
- DCBLD2 (discoidin, CUB and LCCL domain containing 2)
- ZBTB20 (zinc finger and BTB domain containing 20)
- EXT1 (exostosin glycosyltransferase 1)
- RFX8 (regulatory factor X8)
- ANKRD28 (ankyrin repeat domain 28)
- MYO10 (myosin X)
- AGAP1 (ArfGAP with GTPase domain, ankyrin repeat and PH domain 1)
- ANTXR2 (ANTXR cell adhesion molecule 2)
- EFNA5 (ephrin A5)
- TAS2R14 (taste 2 receptor member 14)
- NAV1 (neuron navigator 1)
- AHNAK (AHNAK nucleoprotein)
- ZMYND8 (zinc finger MYND-type containing 8)
- COL1A1 (collagen type I alpha 1 chain)
- TANC2 (tetratricopeptide repeat, ankyrin repeat and coiled-coil containing 2)
- RIN2 (Ras and Rab interactor 2)
- GBE1 (1,4-alpha-glucan branching enzyme 1)
- IL1RAPL1 (interleukin 1 receptor accessory protein like 1)
- FMN1 (formin 1)
- GLIS3 (GLIS family zinc finger 3)
- YEATS2 (YEATS domain containing 2)
- TIMP1 (TIMP metallopeptidase inhibitor 1)
- ANKRD12 (ankyrin repeat domain 12)
- JARID2 (jumonji and AT-rich interaction domain containing 2)
- ETV6 (ETS variant transcription factor 6)
- NF1 (neurofibromin 1)
- OSMR (oncostatin M receptor)
- BACE2 (beta-secretase 2)
- CUX1 (cut like homeobox 1)
- PLOD2 (procollagen-lysine,2-oxoglutarate 5-dioxygenase 2)
- RUNX1 (RUNX family transcription factor 1)
- PCBP3 (poly(rC) binding protein 3)
- LOX (lysyl oxidase)
- MYL12A (myosin light chain 12A)
- ITPR1 (inositol 1,4,5-trisphosphate receptor type 1)
- USP34 (ubiquitin specific peptidase 34)
- RPL35A (ribosomal protein L35a)
- PRKCA (protein kinase C alpha)
- F3 (coagulation factor III, tissue factor)
- ACTG1 (actin gamma 1)
- TMEM165 (transmembrane protein 165)
- PRSS23 (serine protease 23)
- PTPRG (protein tyrosine phosphatase receptor type G)
- TPM1 (tropomyosin 1)
- BTBD9 (BTB domain containing 9)
- ARPC2 (actin related protein 2/3 complex subunit 2)
- SMYD3 (SET and MYND domain containing 3)
- DNAAF9 (dynein axonemal assembly factor 9)
- CAVIN1 (caveolae associated protein 1)
- PLEKHA5 (pleckstrin homology domain containing A5)
- ITGA3 (integrin subunit alpha 3)
- SLC25A37 (solute carrier family 25 member 37)
- TGFBR2 (transforming growth factor beta receptor 2)
- CCND1 (cyclin D1)
- NAV2 (neuron navigator 2)
- NGLY1 (N-glycanase 1)
- ATXN1 (ataxin 1)
- PDE10A (phosphodiesterase 10A)
- RPS16 (ribosomal protein S16)
- CCDC91 (coiled-coil domain containing 91)
- RPLP1 (ribosomal protein lateral stalk subunit P1)
- SIPA1L1 (signal induced proliferation associated 1 like 1)
- SBF2 (SET binding factor 2)
- SLC5A3 (solute carrier family 5 member 3)
- ERC1 (ELKS/RAB6-interacting/CAST family member 1)
- ITPR2 (inositol 1,4,5-trisphosphate receptor type 2)
- MAP4 (microtubule associated protein 4)
- SMAD3 (SMAD family member 3)
- KPNB1 (karyopherin subunit beta 1)
- MYCBP2 (MYC binding protein 2)
- AFF3 (ALF transcription elongation factor 3)
- VPS13B (vacuolar protein sorting 13 homolog B)
- AKT3 (AKT serine/threonine kinase 3)
- MAGI2 (membrane associated guanylate kinase, WW and PDZ domain containing 2)
- FNIP1 (folliculin interacting protein 1)
- CLMP (CXADR like cell adhesion molecule)
- GRB10 (growth factor receptor bound protein 10)
- TUBB (tubulin beta class I)
- ESYT2 (extended synaptotagmin 2)
- RPS19 (ribosomal protein S19)
- ARHGAP22 (Rho GTPase activating protein 22)
- PHLDA1 (pleckstrin homology like domain family A member 1)
